# GTF2E2

Organism: Homo sapiens
Source: CM4AI KOLF21J CRISPRi Gene Perturbation Atlas, Harmonizome

Up-regulated genes (267):
RHOJ, FAM199X, CFAP100, IMPG1, BTBD19, CCN5, DEPDC1, ADGB, MTUS2, DNASE1L2, CYB5R1, GOLGA6L10, PADI1, ITK, FOXI3, SLC25A45, ELL3, ZCCHC18, MAS1, HRH1, DCAF4L1, CEMP1, ATP11A, RAG1, RNF222,
SAMD11, PLA2G4B, DDTL, MKLN1, TNFSF13, GUCY2D, ROS1, S100Z, TNFSF13B, FGF10, TFEC, OLFML1, CAPN14, TRIM44, RAMP1, RXRB, METTL24, IQCJ, PGLYRP1, CAMK2B, CERS3, MOAP1, ANKRD6, CAPSL, C11orf68,
SLX1B, BMP8B, CREBL2, SIX3, WDR74, SLIT2, CPA6, LHB, SOX11, SAG, TEKT3, TRPV6, SYT15B, LRRK2, SGCG, JAK2, CALR3, LARP4B, FNDC7, CLVS2, FAM149A, ZNF526, RNF180, NFE2, CH25H,
ARG1, C11orf24, PGRMC1, CCDC180, RXFP2, SLC4A9, SIX6, PSMD9, CA9, TFF3, LDB3, TEX36, SPATA31C1, NPIPA7, PRUNE1, CASQ2, METTL22, SMCO1, SNAI2, PLIN1, SWAP70, CST7, CAPN3, SCN3A, HIPK4,
OR2L2, ISLR, ACSBG1, CLCF1, USP50, LRRC66, NRAS, TRPM2, VPS51, TBX6, KCND3, SSNA1, SLC23A3, FAH, MEOX2, MAP10, PPCDC, SLC28A2, NOXO1, RBBP8NL, VCX, PTH1R, LOX, GYS2, C8orf48,
ALDH8A1, WASF3, MS4A12, PCDH20, KLF4, MYH13, COL12A1, AP2B1, HSPB6, P2RY13, PHGR1, GALNT15, FAM161B, MLX, CRB1, XPNPEP2, RP1L1, GNMT, ABCG4, CAPN9, IRGM, ZNF157, DHRS2, UPP2, TNK1,
SPATA6, DHRS12, FAM90A1, PPP1R27, ZNF99, CCDC9B, TMEM62, NUMA1, KCNA2, CAPN1, PSD2, SYNGR4, CCDC163, DEDD2, ENPP6, LOC122526780, SLC6A12, DYNC1I1, ANKRD61, OR1R1, STX12, KLF12, GPR21, CFAP141, NDUFS3,
EVPLL, ANXA5, ANXA1, CXCR4, STAT5A, IL32, TEF, AKNAD1, C1QTNF2, ZIC4, CCR9, SERPINC1, STARD7, CRYGA, MACC1, SIN3A, CIMIP2C, BST1, PROB1, DBX2, MAP3K6, FAM186A, KNL1, OR51L1, CHRNA10,
RBMS2, TCF7, CCDC179, ANKRD63, IL11RA, CPLX4, SUSD5, S1PR1, PVALEF, GABPB2, HLA-F, MAP3K4, FGFBP1, OVGP1, NOD2, BMX, STPG4, PDE6B, CFAP97D2, ASMT, RELN, AMN, LRRIQ4, FAM3D, GFRA1,
TRIM73, SPATA18, ARHGEF12, SPATA9, LCAT, OC90, DCX, LAMB3, WFDC1, MAGIX, MOS, DCDC2C, CXCR2, POLG, TRPV2, PRKRA, UNC93A, NUDT21, VWA3A, ACAP2, C17orf114, ABCA10, NEU4, NPFF, GPKOW,
EIF3CL, MSANTD1, MS4A15, RIPPLY2, C2CD4A, FOXG1, ADRB2, CCDC92, GPT, PDE10A, LRCH3, LCN15, TBC1D10C, ALOX5AP, ARL13A, PDCD1, IL27RA
